Gene set: Bicalutamide_MIA PaCa-2
Species: Homo sapiens
Database: Harmonizome dataset Tahoe Therapeutics Tahoe 100M Perturbation Atlas
Description: Bicalutamide perturbation in MIA PaCa-2 cell line (Tahoe Therapeutics)
Set type: drug perturbation
Association: gene-drug perturbation associations by differential expression of gene following drug perturbation
Measurement: gene expression by RNA-seq

Increased expression (100):
- GAPDH (glyceraldehyde-3-phosphate dehydrogenase)
- MT2A (metallothionein 2A)
- BCAR3 (BCAR3 adaptor protein, NSP family member)
- TM4SF1 (transmembrane 4 L six family member 1)
- STAT1 (signal transducer and activator of transcription 1)
- VCL (vinculin)
- WWTR1 (WW domain containing transcription regulator 1)
- CAPRIN2 (caprin family member 2)
- EMP1 (epithelial membrane protein 1)
- IGF2BP3 (insulin like growth factor 2 mRNA binding protein 3)
- MACF1 (microtubule actin crosslinking factor 1)
- EZR (ezrin)
- EEF1A1 (eukaryotic translation elongation factor 1 alpha 1)
- CENPF (centromere protein F)
- HSPA8 (heat shock protein family A (Hsp70) member 8)
- ERRFI1 (ERBB receptor feedback inhibitor 1)
- MT1E (metallothionein 1E)
- NPM1 (nucleophosmin 1)
- PSD3 (pleckstrin and Sec7 domain containing 3)
- BIRC2 (baculoviral IAP repeat containing 2)
- ARHGAP5 (Rho GTPase activating protein 5)
- MKI67 (marker of proliferation Ki-67)
- GCLM (glutamate-cysteine ligase modifier subunit)
- HIVEP3 (HIVEP zinc finger 3)
- UACA (uveal autoantigen with coiled-coil domains and ankyrin repeats)
- SPRED2 (sprouty related EVH1 domain containing 2)
- ZBTB38 (zinc finger and BTB domain containing 38)
- ASAP1 (ArfGAP with SH3 domain, ankyrin repeat and PH domain 1)
- ANGPTL4 (angiopoietin like 4)
- TRIP12 (thyroid hormone receptor interactor 12)
- DST (dystonin)
- UBC (ubiquitin C)
- AHNAK (AHNAK nucleoprotein)
- ARRDC3 (arrestin domain containing 3)
- PHF21A (PHD finger protein 21A)
- PARP4 (poly(ADP-ribose) polymerase family member 4)
- SLC20A1 (solute carrier family 20 member 1)
- ASPM (assembly factor for spindle microtubules)
- ITGB1 (integrin subunit beta 1)
- ANKRD12 (ankyrin repeat domain 12)
- IFIT3 (interferon induced protein with tetratricopeptide repeats 3)
- GPAT3 (glycerol-3-phosphate acyltransferase 3)
- ASPH (aspartate beta-hydroxylase)
- RGS4 (regulator of G protein signaling 4)
- RTTN (rotatin)
- SYNE2 (spectrin repeat containing nuclear envelope protein 2)
- TXNRD1 (thioredoxin reductase 1)
- SERPINB1 (serpin family B member 1)
- SPTAN1 (spectrin alpha, non-erythrocytic 1)
- F2R (coagulation factor II thrombin receptor)
- DOCK11 (dedicator of cytokinesis 11)
- CALM2 (calmodulin 2)
- GBE1 (1,4-alpha-glucan branching enzyme 1)
- PDE4D (phosphodiesterase 4D)
- AKAP12 (A-kinase anchoring protein 12)
- ZEB1 (zinc finger E-box binding homeobox 1)
- MYH9 (myosin heavy chain 9)
- BIRC3 (baculoviral IAP repeat containing 3)
- ANO6 (anoctamin 6)
- MT1X (metallothionein 1X)
- NCEH1 (neutral cholesterol ester hydrolase 1)
- CSNK1A1 (casein kinase 1 alpha 1)
- ERBIN (erbb2 interacting protein)
- TNFRSF6B (TNF receptor superfamily member 6b)
- PLEKHA4 (pleckstrin homology domain containing A4)
- ARFGEF3 (ARFGEF family member 3)
- ADARB1 (adenosine deaminase RNA specific B1)
- FNIP1 (folliculin interacting protein 1)
- SLC4A7 (solute carrier family 4 member 7)
- FER (FER tyrosine kinase)
- YBX3 (Y-box binding protein 3)
- USP12 (ubiquitin specific peptidase 12)
- CUL4B (cullin 4B)
- ZC3HAV1 (zinc finger CCCH-type containing, antiviral 1)
- RPL12 (ribosomal protein L12)
- DNTTIP1 (deoxynucleotidyltransferase terminal interacting protein 1)
- SFTPA2 (surfactant protein A2)
- HPCAL1 (hippocalcin like 1)
- BZW1 (basic leucine zipper and W2 domains 1)
- KPNA4 (karyopherin subunit alpha 4)
- AREG (amphiregulin)
- GOLGB1 (golgin B1)
- ATP2B4 (ATPase plasma membrane Ca2+ transporting 4)
- SPATS2L (spermatogenesis associated serine rich 2 like)
- ANKRD36 (ankyrin repeat domain 36)
- MCL1 (MCL1 apoptosis regulator, BCL2 family member)
- RB1CC1 (RB1 inducible coiled-coil 1)
- UTRN (utrophin)
- CAPN2 (calpain 2)
- DNAJB1 (DnaJ heat shock protein family (Hsp40) member B1)
- HNRNPA2B1 (heterogeneous nuclear ribonucleoprotein A2/B1)
- RTN4 (reticulon 4)
- IL6ST (interleukin 6 cytokine family signal transducer)
- ADAM17 (ADAM metallopeptidase domain 17)
- PLAU (plasminogen activator, urokinase)
- SNX14 (sorting nexin 14)
- TRIM38 (tripartite motif containing 38)
- NIN (ninein)
- ASPHD1 (aspartate beta-hydroxylase domain containing 1)
- TAC4 (tachykinin precursor 4)

Decreased expression (100):
- HSP90B1 (heat shock protein 90 beta family member 1)
- PTMA (prothymosin alpha)
- HSPA5 (heat shock protein family A (Hsp70) member 5)
- SEMA3A (semaphorin 3A)
- DLG1 (discs large MAGUK scaffold protein 1)
- TP63 (tumor protein p63)
- CADM2 (cell adhesion molecule 2)
- SRGAP1 (SLIT-ROBO Rho GTPase activating protein 1)
- SEMA3C (semaphorin 3C)
- SCD (stearoyl-CoA desaturase)
- NFAT5 (nuclear factor of activated T cells 5)
- ZDHHC14 (zDHHC palmitoyltransferase 14)
- TMSB10 (thymosin beta 10)
- ERO1A (endoplasmic reticulum oxidoreductase 1 alpha)
- TNS3 (tensin 3)
- GPRC5A (G protein-coupled receptor class C group 5 member A)
- EPHA4 (EPH receptor A4)
- EFNA5 (ephrin A5)
- WSB1 (WD repeat and SOCS box containing 1)
- PTPRF (protein tyrosine phosphatase receptor type F)
- CD44 (CD44 molecule (IN blood group))
- TMEM123 (transmembrane protein 123)
- VIM (vimentin)
- RASSF8 (Ras association domain family member 8)
- IMMP2L (inner mitochondrial membrane peptidase subunit 2)
- P4HB (prolyl 4-hydroxylase subunit beta)
- PABPC1 (poly(A) binding protein cytoplasmic 1)
- CFAP299 (cilia and flagella associated protein 299)
- RAB7A (RAB7A, member RAS oncogene family)
- MAP1LC3B (microtubule associated protein 1 light chain 3 beta)
- DPYD (dihydropyrimidine dehydrogenase)
- GNPDA1 (glucosamine-6-phosphate deaminase 1)
- TANC2 (tetratricopeptide repeat, ankyrin repeat and coiled-coil containing 2)
- POTEF (POTE ankyrin domain family member F)
- IARS1 (isoleucyl-tRNA synthetase 1)
- GARS1 (glycyl-tRNA synthetase 1)
- PDE10A (phosphodiesterase 10A)
- CANX (calnexin)
- TMSB4X (thymosin beta 4 X-linked)
- HMGA1 (high mobility group AT-hook 1)
- SMURF2 (SMAD specific E3 ubiquitin protein ligase 2)
- DNER (delta/notch like EGF repeat containing)
- ACTG1 (actin gamma 1)
- BRWD1 (bromodomain and WD repeat domain containing 1)
- COL5A2 (collagen type V alpha 2 chain)
- UBE3C (ubiquitin protein ligase E3C)
- KPNB1 (karyopherin subunit beta 1)
- WASF2 (WASP family member 2)
- HDAC9 (histone deacetylase 9)
- CNOT1 (CCR4-NOT transcription complex subunit 1)
- TRIO (trio Rho guanine nucleotide exchange factor)
- SMG1 (SMG1 nonsense mediated mRNA decay associated PI3K related kinase)
- CALR (calreticulin)
- ZFP36L1 (ZFP36 like 1 zinc finger CCCH-type)
- PRRC2B (proline rich coiled-coil 2B)
- RNF213 (ring finger protein 213)
- SMCHD1 (structural maintenance of chromosomes flexible hinge domain containing 1)
- TFRC (transferrin receptor)
- SLC38A1 (solute carrier family 38 member 1)
- LRPPRC (leucine rich pentatricopeptide repeat containing)
- ENO2 (enolase 2)
- BIRC6 (baculoviral IAP repeat containing 6)
- PDIA6 (protein disulfide isomerase family A member 6)
- DDX60L (DExD/H-box 60 like)
- CSMD3 (CUB and Sushi multiple domains 3)
- LMAN1 (lectin, mannose binding 1)
- UAP1 (UDP-N-acetylglucosamine pyrophosphorylase 1)
- DPH6 (diphthamine biosynthesis 6)
- FOXK1 (forkhead box K1)
- NAP1L1 (nucleosome assembly protein 1 like 1)
- SLC39A10 (solute carrier family 39 member 10)
- PHLDA1 (pleckstrin homology like domain family A member 1)
- DENND1A (DENN domain containing 1A)
- TSC22D1 (TSC22 domain family member 1)
- CMIP (c-Maf inducing protein)
- IL1RAPL1 (interleukin 1 receptor accessory protein like 1)
- ANXA1 (annexin A1)
- PGK1 (phosphoglycerate kinase 1)
- RBM25 (RNA binding motif protein 25)
- VDAC1 (voltage dependent anion channel 1)
- ZCCHC7 (zinc finger CCHC-type containing 7)
- PDIA3 (protein disulfide isomerase family A member 3)
- HSPG2 (heparan sulfate proteoglycan 2)
- MAP4 (microtubule associated protein 4)
- MBNL2 (muscleblind like splicing regulator 2)
- RLF (RLF zinc finger)
- ZFAND3 (zinc finger AN1-type containing 3)
- IBTK (inhibitor of Bruton tyrosine kinase)
- FTL (ferritin light chain)
- SERPINE1 (serpin family E member 1)
- NUP58 (nucleoporin 58)
- NPR2 (natriuretic peptide receptor 2)
- EHBP1 (EH domain binding protein 1)
- FUS (FUS DNA/RNA binding protein)
- MAP4K5 (mitogen-activated protein kinase kinase kinase kinase 5)
- RBM39 (RNA binding motif protein 39)
- WDR45B (WD repeat domain 45B)
- HLA-B (major histocompatibility complex, class I, B)
- AMBRA1 (autophagy and beclin 1 regulator 1)
- SRSF11 (serine and arginine rich splicing factor 11)
